# Progesterone-11.3 mg/kg in Corn Oil-Rat-Liver-3d

Organism: Rattus norvegicus
Source: Enrichr library DrugMatrix
Set type: genes differentially expressed in rat or human cells and tissues after a compound
Resource: https://ntp.niehs.nih.gov/drugmatrix/

Up-regulated or higher (294):
Mat2b Rpl23 Mrps35 Pxmp2 Slc37a4 Apoa2 Plau Acsl4 Znrf1 Itih4 Copb2 St3gal6 Plac8 P4hb Fyttd1 Mtarc1 Mrpl18 Tceal9 Olig1 Mtch2 Rcbtb2 Srrm2 Dyrk2 Eif2s2 Nudt21
Ncln Chst10 Asgr2 Stap2 Tmem147 Smad5 Puf60 Cdh1 Ube2g2 Akr1d1 Cideb Rpp14 Ddx6 Fgb Bmal1 Pecr Pemt Larp7 Proc Rps11 Dhrs1 Pcmtd2 Cavin3 Herpud1 Med1
Cyp2c22 Ndufa10l1 Cpt1a Gars1 Rpl18 Psmb7 Kmo Psma4 Ppa1 Slc40a1 Ndufaf8 Stat3 Tpsb2 Ddx1 Rps6 Rps20 Selenop Hsd17b6 Slc38a4 Marchf6 Higd2a Nipsnap1 Atp5mc1 Ubl3 Vps51
Apoa5 Atp2b1 Kcna2 Btf3 LOC685548 Rmnd5a Lamp2 Rps3a Pnrc1 Sult1e1 Gsr Banf1 Mxd4 Ywhah Msrb1 Tmem205 Acadvl Tpt1 Mrps5 Dnajc3 Asns Rpl6 Agt Abhd8 Gadd45gip1
Serpind1 Npm1 Nr0b2 Cisd1 Akr7a3 Rps15 Mrpl41 Atp6v1c1 Nsa2 Lamp1 Zfp354a Rpl12 Mgst1 Rpl39 Bach1 Mrps12 Psmd13 F5 Lman1 Ccnt2 Etf1 Nupr1 Rab11a Rnase4 Adora3
Grhpr Tor1aip1 Rad23b Serpina3n Rpl32 Hmga2 Abhd14b Avpr1a Akr1a1 Anapc11 Tst Bckdhb Baat Galnt2 Psmb3 RGD1561181 Pkdcc Gnb1 Rpl21 Chka Clic2 Slpi Rps8 Nlgn2 Maf
Pxmp4 Vps29 LOC120101643 Txnip Ndufb11 Gsta3 Eif3g Ugdh Abcb10 Bzw1 Mag Dcxr Mmp2 Phb2 Desi2 Lcat Wdr37 Snrk Irf2bpl Rpl10a Sars1 S100b Mgat3 Atp6v1a Daam1
Haao Cxxc5 Hpn Ugp2 Ubl4a Bsg Mat1a Micos10 Zdhhc20 Bri3 Fam162a Polr2i Tmem256 Aox1 Pabir1 Selenbp1 Sert1 Cyb5a Nudt4 Esd Sod1 Rnf114 Sult2a1 Eif4e2 Slc2a2
HSD3B Creg1 Nptxr Lamtor2 Sod2 Rbbp7 Mrpl43 Ndufb5 Uqcrh Eef2 Pccb Mogs Klkb1 Slc27a2 Usp2 Pts Ndufs2 Isyna1 Glod5 Trrap RGD1563521 Slc10a1 Psma6 Rps19 Nsun2
Osbpl9 Eif4ebp1 Pgap2 Iah1 Csde1 Psmd3 Ephx1 Psmd6 Sppl2a Nqo1 Tars1 Atp6v1h Ints13 Serpina3c Cyp2c6 Nr1h4 Mif Tubb4b Gc Tuba1b Kynu Popdc2 Mcee ARD1 Stt3b
Mrps16 Usp5 Clcn1 Hadh Dctpp1 Hspa8 Glyatl2 Cth Tacr1 Hprt1 C13h1orf115 Gck Tob2 Spc24 Sccpdh Trim28 Psmb10 Cstb Ran Spp2 Ctsh Tnfrsf9 Glul Pklr Sdhb
Tnfsf12 Rps10 Prph Mrps24 Farsb Tsku Coa5 Depp1 CES5 Sar1b Mrpl42 Fkbp1a Hacl1 Gfm1 Gda Pfkfb1 Immt Orm1 Ibsp

Down-regulated or lower (306):
Slco1a1, Napa, Tspan12, Timm8a1, Cdc50a, Ier2, C18h18orf32, Txndc15, Cd74, Babam2, Canx, Ndufb10, Cpped1, C3, Reep6, Mrps23, Pck1, Pitpnb, Mgat4b, C4bpa, Slc25a30, Cdo1, Btg2, Chrac1, Dio1,
Plk2, Fos, Hspa5, Gabarap, Fbxw5, Serf2, Rpsa, Ltap1, SULT1C1, Fasn, Vkorc1, G6pc1, LOC302085, Plg, Fabp7, Hsd17b2, Acly, C17h6orf62-ps1, Atf3, Fabp1, F10, Sdf4, Ugt2b15, Snrnp27, Erlin1,
Asgr1, Swi5, Alb, Cp, Csad, Slc7a9, Fh, Vegfa, Shmt2, Cd14, Plbd2, Txndc12, Myh9, Rarres2, Wbp1l, Ppdpf, Kdelr2, Sumo3, Amfr, Azgp1, Tmbim6, Serping1, Ndufs7, Gucy1b2, Scarb1,
Pdcd2, Cyp51, Zfp36l1, Hnrnpm, Rbp1, Cbs, Faap24, Alad, Retsat, Wbp2, Serpina11, Ube2b, Suclg1, Gadd45a, Otc, Ccl6, Tmed9, Prelid1, Aadac, Tm4sf4, Myd88, RGD1565889, Map2k5, Abcb11, Xpc,
Rbm8a, Anp32a, Ehhadh, Cyp2c11, Acadm, Itih3, Plaat3, Abi1, Mpnd, Tprg1l, Pigr, Selenof, Adtrp, Acss2, Atp5pb, Tram1, Ca3, Mpc1, Gbe1, Ebp, Uox, RGD1565157, Sc5d, Adh1c, Perp,
Magt1, Ephx2, Atp5f1a, Ftcd, Eif5, Cd302, Pon1, Tmem97, Ppp1r3c, Zfp36, Rab5if, Cxcl1, Acads, Hmgcr, Reln, Sypl1, Rps17, Slc6a13, Cox7b, Oaf, Asic3, Tat, Acp2, Tln1, Secisbp2l,
Fads2, Pdk4, Cfi, Slc25a25, Crem, Comt, Osgin1, Acox1, Gamt, Fahd2a, Ubxn6, Dusp3, Ldha, Pnp, Sec11c, Pgrmc2, Tmed2, Pet100, Pon2, Tagln2, Ahcy, Serpina3m, Ppif, Cmc1, Ethe1,
Rnf10, Mpst, RT1-Da, Nipsnap3a, Adra2b, Furin, Bag3, Nfe2l2, Klf6, Smco4, Apoa1, Lhpp, UGT1A6, Tbca, Ttc19, Sptbn1, Dapk1, Cops9, Cdv3l1, Smpd1, Hao2, Cyp2e1, Pgk1, Cox5a, Vtn,
Abhd2, Sparc, Cyp1a2, Srd5a1, Hrg, Cyp3a18, Sdf2l1, Ip6k1, Rdh16, Maob, Cxcl12, Itpa, Bkgd, LOC100125365, RGD1564906, Tcp1, Psma5, Tsc22d1, Pgap6, Atp5po, Aifm1, Tln2, Net1, Eef1b2, Aif1,
Msmo1, Apcs, Pttg1ip, Fads1, Hspe1, Gusb, Tmem150a, Lrpprc, Xpo7, Atp5f1c, Rnf130, Lrp1, Slco2b1, Gnmt, Acsl1, Psme1, Ak3, Apoe, Acadl, Ldhal1, Aldh3a2, Ndufb8, Thada, Cyp3a23-3a1, Ndufv2,
Serpina10, Stac3, Idi1, Cyp7a1, Upb1, Jun, Cpb2, Pop5, Sdhd, Gstm1, Sub1, Sec22b, Selenoi, Fmo1, Acta2, Ddc, Nfib, Cyp4f6, Atp5mc2, Trib1, Rida, C4bpb, Mtarc2, Uqcrc2, Lipc,
Tmed7, Acaa2, Hmgcs1, Insig2, Mrpl15, Tfrc, Stard10, Abcc2, Nme3, Abat, Fetub, Ssr2, RGD1309362, Dhtkd1, Vdac3, Pmvk, Pah, Hp, Os9, Pmpca, Pdia3, Dstn, Acaa1b, Acat1, Akr1c14,
Hsd17b10, Mvd, C2, Gnpnat1, Acsm2, Pdia4
